# MGS1120 Murine E13 tongue Smad4 mutant v WT GSE35357

Organism: Mus musculus
Source: Enrichr library SysMyo Muscle Gene Sets
Set type: genes differentially expressed in disease samples or models against controls
Resource: http://sys-myo.rhcloud.com/

Down-regulated or lower (86):
Abtb3, Acot1, Adamts20, Adgrl1, Adgrl3, Aldh1a1, Arhgap20, Arhgef26, Astn1, B4galnt4, Cachd1, Cacna1d, Camk1d, Casp2, Casp8, Ccdc3, Cdc42ep4, Cdo1, Celf5, Cers6, Chdh, Chgb, Chst2, Cldn4, Cntnap4,
Col9a2, Cpxm1, Crmp1, Dlx1, Dlx5, Doc2b, Eeig1, Efnb2, Elavl2, Elavl4, Ets2, Fabp7, Fbln2, Fzd1, Gng3, Gpc3, Gpr22, Hhip, Hmgcll1, Il17ra, Il18, Kcnmb4, Kif26b, Lef1, Lrrn3,
Mab21l1, Mid1ip1, Minar2, Mmp11, Mme, Nrsn1, Ntsr1, Ociad2, Pantr1, Pcolce2, Penk, Phox2a, Pik3r3, Plcxd3, Plxdc2, Prr36, Rflna, Rtn1, Rundc3b, Runx1t1, S100b, Samd14, Satb2, Sema3a, Snap25,
Sox9, Tafa2, Tkt, Tmem132c, Tmem26, Tox, Tspyl4, Vcam1, Zcchc12, Zcchc18, Zfp467

Study: GSE35357
